CPC006 MCF7 24H-sirolimus-10.0
Homo sapiens, Enrichr library LINCS L1000 Chem Pert

Set type: genes differentially expressed after treatment with a drug or compound
Resource: https://clue.io/

Up-regulated or higher (36):
- ABI2 (abl interactor 2)
- ACTL7A (actin like 7A)
- AFF1 (ALF transcription elongation factor 1)
- AGER (advanced glycosylation end-product specific receptor)
- ATP5F1D (ATP synthase F1 subunit delta)
- B3GALT1 (beta-1,3-galactosyltransferase 1)
- BCAT2 (branched chain amino acid transaminase 2)
- BNC2 (basonuclin zinc finger protein 2)
- CD47 (CD47 molecule)
- CD81 (CD81 molecule)
- CDKN1B (cyclin dependent kinase inhibitor 1B)
- CLN3 (CLN3 lysosomal/endosomal transmembrane protein, battenin)
- COPZ1 (coat protein complex I subunit zeta 1)
- DNAH3 (dynein axonemal heavy chain 3)
- EI24 (EI24 autophagy associated transmembrane protein)
- ENDOU (endonuclease, poly(U) specific)
- EP300 (EP300 lysine acetyltransferase)
- ERGIC3 (ERGIC and golgi 3)
- HEMK1 (HemK methyltransferase 1, mitochondrial release factors N(5)-glutamine)
- HNRNPUL2 (heterogeneous nuclear ribonucleoprotein U like 2)
- HTR3A (5-hydroxytryptamine receptor 3A)
- ITGAE (integrin subunit alpha E)
- KCND3 (potassium voltage-gated channel subfamily D member 3)
- LOC100170939
- METTL4 (methyltransferase 4, N6-adenosine)
- MISP (mitotic spindle positioning)
- NOC2L (NOC2 like nucleolar associated transcriptional repressor)
- OR1D2 (olfactory receptor family 1 subfamily D member 2)
- PDS5A (PDS5 cohesin associated factor A)
- PLPBP (pyridoxal phosphate binding protein)
- PNP (purine nucleoside phosphorylase)
- PTK2B (protein tyrosine kinase 2 beta)
- RPAP1 (RNA polymerase II associated protein 1)
- SYNGR3 (synaptogyrin 3)
- USP14 (ubiquitin specific peptidase 14)
- ZSCAN32 (zinc finger and SCAN domain containing 32)

Down-regulated or lower (41):
IL1R1, CARMIL1, DAXX, NENF, TIMM17B, PSME2, GMNN, MYL9, BATF, NAXD, DNAJC1, HROB, EP400, ATP8B4, CBFA2T2, CES3, DNAJC9, CALML4, CDKL5, ARHGAP28, AMD1, NOTCH1, RPN1, AHCYL2, FXYD3,
CA12, CLTA, CIZ1, CD86, INPP1, ETF1, STAT5B, CDC16, CADM4, DSG2, ACTB, FKBP15, PIN1, COPS8, CLCN7, ABCA5
